BRD-K73368362_BIX-02189_A375_24_h_10_um
Homo sapiens, Harmonizome dataset LINCS L1000 CMAP Signatures of Differentially Expressed Genes for Small Molecules

Set type: small molecule perturbation
Association: gene-small molecule associations by differential expression of gene following small molecule perturbation
Measurement: gene expression by L1000 assay

Increased expression (64):
- 1060P11.3
- ASMTL (acetylserotonin O-methyltransferase like)
- ASNS (asparagine synthetase (glutamine-hydrolyzing))
- ASS1 (argininosuccinate synthase 1)
- ATM (ATM serine/threonine kinase)
- BZW2 (basic leucine zipper and W2 domains 2)
- CBS (cystathionine beta-synthase)
- CCND2 (cyclin D2)
- CEBPB (CCAAT enhancer binding protein beta)
- CFB (complement factor B)
- CHI3L1 (chitinase 3 like 1)
- CRABP1 (cellular retinoic acid binding protein 1)
- CRABP2 (cellular retinoic acid binding protein 2)
- CSRP1 (cysteine and glycine rich protein 1)
- CYBA (cytochrome b-245 alpha chain)
- DEPTOR (DEP domain containing MTOR interacting protein)
- DLK1 (delta like non-canonical Notch ligand 1)
- EPRS1 (glutamyl-prolyl-tRNA synthetase 1)
- FKSG49 (hepatocellular carcinoma-associated antigen HCA25b)
- GALNT12 (polypeptide N-acetylgalactosaminyltransferase 12)
- GDF15 (growth differentiation factor 15)
- GUSBP3 (GUSB pseudogene 3)
- HMGCS1 (3-hydroxy-3-methylglutaryl-CoA synthase 1)
- IARS1 (isoleucyl-tRNA synthetase 1)
- ISG15 (ISG15 ubiquitin like modifier)
- KCNJ16 (potassium inwardly rectifying channel subfamily J member 16)
- LYZ (lysozyme)
- MAOB (monoamine oxidase B)
- MFAP5 (microfibril associated protein 5)
- MTHFD2 (methylenetetrahydrofolate dehydrogenase (NADP+ dependent) 2, methenyltetrahydrofolate cyclohydrolase)
- NIBAN1 (niban apoptosis regulator 1)
- NQO1 (NAD(P)H quinone dehydrogenase 1)
- NUPR1 (nuclear protein 1, transcriptional regulator)
- OBSL1 (obscurin like cytoskeletal adaptor 1)
- OPHN1 (oligophrenin 1)
- PBXIP1 (PBX homeobox interacting protein 1)
- PCK2 (phosphoenolpyruvate carboxykinase 2, mitochondrial)
- PDE4DIP (phosphodiesterase 4D interacting protein)
- PHGDH (phosphoglycerate dehydrogenase)
- PHYH (phytanoyl-CoA 2-hydroxylase)
- PLAAT4 (phospholipase A and acyltransferase 4)
- PROM1 (prominin 1)
- PYCR1 (pyrroline-5-carboxylate reductase 1)
- RAB29 (RAB29, member RAS oncogene family)
- RGS1 (regulator of G protein signaling 1)
- RPL37A (ribosomal protein L37a)
- SEC22B (SEC22 homolog B, vesicle trafficking protein)
- SH3YL1 (SH3 and SYLF domain containing 1)
- SHMT2 (serine hydroxymethyltransferase 2)
- SLC1A4 (solute carrier family 1 member 4)
- SLC38A1 (solute carrier family 38 member 1)
- SLC7A1 (solute carrier family 7 member 1)
- SLC7A11 (solute carrier family 7 member 11)
- SNHG32 (small nucleolar RNA host gene 32)
- SOD2 (superoxide dismutase 2)
- SPP1 (secreted phosphoprotein 1)
- STAT1 (signal transducer and activator of transcription 1)
- STC2 (stanniocalcin 2)
- TCTN1 (tectonic family member 1)
- THBS2 (thrombospondin 2)
- TPD52L1 (TPD52 like 1)
- XAF1 (XIAP associated factor 1)
- YPEL5 (yippee like 5)
- ZNF652 (zinc finger protein 652)

Decreased expression (39):
SEMA3C OLFM4 BAD DST PODXL ABCG2 HNRNPM LUM TMPRSS2 CCN1 H3-3B CXADR CAV1 FLRT2 GPM6A GJA1 DCN SLC5A3 KRT1 SLC16A3 CCN2 KLK11 SCGB1A1 RIN2 COL4A5
COL4A1 TUBB2A HPGD EPHA3 SPARC CLPTM1 DSC2 NID1 KLF5 MSN CLDN1 MAP4K4 TGFBR2 LPL
